Organism: Homo sapiens
Source: Harmonizome dataset CM4AI KOLF21J CRISPRi Gene Perturbation Atlas
Set type: gene perturbation
Association: gene-gene perturbation associations by differential expression of gene A following perturbation of gene B
Measurement: gene expression by RNA-seq

Increased expression (293):
ARHGEF6, PINK1, MCMDC2, CD226, ZBTB21, GPSM1, DOK1, PDLIM4, DENND1C, KIF5A, SMIM10L2A, SYN1, SPTLC3, LPAR4, PHYHD1, MMP3, CPE, SSUH2, SLC2A4RG, INO80B, IL11RA, MTMR6, KCNN1, NRXN2, PAH,
NT5E, DRAM1, MEIOC, HASPIN, FIRRM, VAMP4, KAT6B, SORBS2, IFTAP, WDR37, SPRED1, VAV2, WDPCP, FAAH2, DIP2B, SON, XRCC6, NYAP1, RP1L1, PDE6G, ARPIN, BTN3A2, RNF215, TGFBI, ZC3H11A,
SLC26A11, RPL32, TAS2R5, BHLHE40, RGL1, TAS2R4, KLHL32, AKAP3, SH3BP5L, PIGA, CD4, RGL2, ADAMTS5, TMEM26, EML6, USP27X, SLC4A9, NME9, HAPLN4, LUC7L3, DCDC2, NINJ2, COL16A1, TCL1A, TNFAIP8L2-SCNM1,
NOL3, SCNN1G, NXPH1, HMGCL, SLC26A8, ROBO3, LOC102723564, ALOX12, ALOX15, IGFL4, MYOM2, RAI2, MID1, NANOS1, PRMT3, STAG3, SULT1A1, ERV3-1-ZNF117, STN1, SELENOM, B3GLCT, H3-5, NFIX, FAAH, PUS10,
GPR39, CADM3, UBE4B, STMN2, APOBEC3G, PEX6, POGLUT2, BICRAL, MICOS13, SLC61A1, LINC02983, SPICP3, C1orf202, SMIM45, ARMH1, H2AC7, IQCN, CCDC192, JHY, TMEM266, STUM, LOC112694756, VWA5A, F3, SUPT3H,
C1orf167, TMEM234, GAS1, PRADC1, PRRG4, ZBTB17, PTPRB, PPP2R5C, TM6SF1, SMPDL3A, KBTBD12, ARHGDIB, ZNF576, ECI1, EID3, CSAG3, PYROXD2, ZNF350, CNTRL, STARD3, DENND3, RBM43, ID4, ADGRB2, FAM186A,
C1QTNF3, ZNF254, GUCY1A2, ANGPT4, RGPD8, NPPA, RIMS2, TMEM62, IL20RA, OTUB2, F2RL1, YRDC, CDH18, POU6F1, HSD17B3, PCDHGA6, RASGRP1, SOD1, LTA4H, SSC5D, QSOX2, CRYBB1, EVA1B, CCDC152, FNDC5,
FNDC4, FNDC9, CLIC5, YDJC, PLAT, GABRB1, SLFNL1, HDAC2, TCTN3, RSPH10B2, ADORA1, DLL1, PCBP4, PHLPP1, ERCC6, CSDC2, CYTH2, NPTXR, MAP1LC3B2, DHRS13, ZNF415, KLHDC2, ADCY4, CDADC1, FAM151B,
PLA2G7, ADRA2B, SBSPON, LYPD1, RGS7, PLCD1, RNF123, PLLP, PTH2R, TRAPPC9, MOB3C, LRP2, RNASEH2A, TCTA, MXRA8, BBOX1, LSMEM1, KATNBL1, NID2, FCHSD1, ZC3H10, WDR24, CFAP58, DCHS2, SH3GL1,
GPR153, ZNF764, PLA2G15, SAXO2, BTBD18, SMCO2, SCIN, NABP1, TWIST2, DYRK4, SLIT1, ITIH6, DNAH3, OR4D9, FTCD, ADAMTS20, GCC1, HMGN5, ZBTB34, ATP8B3, PLK3, NUDT13, TUSC2, ADAT3, GNAZ,
MMP23B, BMP6, RNF138, MSL1, GALNT6, SLC25A52, SLC8A2, TRPM6, C4orf33, SLCO5A1, IGSF11, KCNJ10, VCAM1, CBFA2T3, CACNA2D4, SLC24A3, CYP2B6, ZNF674, TMEM51, RORC, ALDH1L2, SYTL5, METTL24, DNAH7, ANGPTL2,
INPP5E, ADRA1D, FLNC, RASEF, CYP7B1, DNAJB2, SYTL2, FAXDC2, SGSM3, ZCCHC2, NEIL2, COX6A1, ZNF148, ZNF830, STRADA, ZNF217, LYPLA2, SLC35D1

Decreased expression (245):
PIK3R2, KAT8, NR2C1, ARMC6, SCFD2, KLF7, SCOC, HOOK2, CELF5, HEATR3, FRAT2, VANGL2, RMI1, CCDC59, CIB2, ACADM, RHOH, PELO, ANKRD36C, C1orf35, STYXL1, ANK1, ZNF677, ANKRD9, PPRC1,
PHRF1, KLF12, CABYR, ACYP2, C21orf91, AFF3, BRIX1, SIPA1L2, CDIPT, CAPRIN2, SF3B4, SLC25A1, COA8, HS6ST1, B3GAT3, SF3A2, CCZ1, AUP1, RAB11FIP3, CAPN1, ZBTB37, ZNF438, ARHGEF3, NIP7, NUDT9,
DACH2, ETHE1, CCN1, MBOAT7, SRPRB, TBC1D22A, TRAF4, MCTP2, ERRFI1, R3HDM4, PRDM2, CHSY1, ATP6V0A1, TTC5, TENM3, MFGE8, ATP1A2, FUCA2, SORBS3, TRAF2, SNRNP27, ARMCX2, ADAMTS6, IKZF2, CAMK2N1,
DCAF13, TRAF3IP2, WDR54, LHFPL6, DGKK, POP1, TENT4A, FZD2, PTDSS2, LIN28A, DBR1, DEK, LMNB1, SEC23B, RPS6KB1, FAM117A, LRP12, LRRC8B, LLGL2, CMPK1, KIT, SLC25A12, DYNLL1, RPL13, FNTB,
CTH, DEDD2, ITFG2, TMEM232, MTMR1, ENY2, AARD, NARF, C3orf52, SERINC2, TRIM59, IMPA1, UBE2G2, SEMA6B, AKAP13, CDYL, RBBP6, ZNF584, PIGK, ZNF428, PPP1R14A, SNRPE, LSM14B, GPR161, CAMK2G,
RABEP2, GABARAPL2, AMER1, ETFDH, BTBD3, CIP2A, MACO1, MRM3, WASHC4, DIPK2A, LRIF1, ENTREP3, INTS15, NOPCHAP1, SANBR, C19orf12, MISFA, VMA22, KCTD10, CARF, GSTA4, CYP2S1, PPP1R16B, POGK, BRMS1,
ZNF680, PDP2, CST3, TBC1D2, TSPAN7, VSNL1, TONSL, IGSF21, LSM4, CHPF, ESCO2, TIMCC, SYDE2, KCNH7, TYRO3, EMC8, ATAD3B, SLC10A3, CHST6, ZNF268, INTS2, STK35, TMEM132A, ZNF136, GRIN2A,
DDX20, LEMD2, TMEM123, SEC11C, C5orf34, HLA-E, NDUFAF5, FAN1, UBR2, KCTD9, ZFYVE16, MMP14, GEMIN7, USP33, SGIP1, NAGLU, CACNG7, STARD4, MT1E, DLG1, RSAD1, DNAJB12, TLL2, PRSS8, MEN1,
RAB1B, PEX10, EDEM3, TPST2, FDXR, PPP1R18, AP4S1, TCF7L2, ACVR1B, ATXN7L3, TNNI3, ISG20L2, CPNE2, NOX4, SEC61B, SEPSECS, FAM8A1, ZSCAN29, GRINA, CYP2R1, BSCL2, HMGN3, DCP1B, FABP3, NEU1,
MBTPS1, IQGAP3, TMF1, PSMD1, INTS12, RBM26, SDHA, GXYLT1, ACAA1, GALNT8, PPDPF, CNOT11, LPL, TRNP1, WDR89, EXD2, PIPOX, PYCARD, XKR4, LMAN1

Gene set: POLR2A
polymerase (RNA) II (DNA directed) polypeptide A, 220kDa. This gene encodes the largest subunit of RNA polymerase II, the polymerase responsible for synthesizing messenger RNA in eukaryotes. The product of this gene contains a carboxy terminal domain composed of heptapeptide repeats that are essential for polymerase activity. These repeats contain serine and threonine residues that are phosphorylated in actively transcribing RNA polymerase. In addition, this subunit, in combination with several other polymerase subunits, forms the DNA binding domain of the polymerase, a groove in which the DNA template is transcribed into RNA. [provided by RefSeq, Jul 2008] (NCBI Entrez Gene Database, 5430)
